Gene set: BRD-K87904882_chelerythrine chloride_HT29_24_h_10_um
Species: Homo sapiens
Database: Harmonizome dataset LINCS L1000 CMAP Signatures of Differentially Expressed Genes for Small Molecules
Set type: small molecule perturbation
Association: gene-small molecule associations by differential expression of gene following small molecule perturbation
Measurement: gene expression by L1000 assay

Increased expression (95):
- 1060P11.3
- AARS1 (alanyl-tRNA synthetase 1)
- ACBD3 (acyl-CoA binding domain containing 3)
- ADM (adrenomedullin)
- AMIGO2 (adhesion molecule with Ig like domain 2)
- ARHGEF2 (Rho/Rac guanine nucleotide exchange factor 2)
- ASNS (asparagine synthetase (glutamine-hydrolyzing))
- ATF3 (activating transcription factor 3)
- BIRC3 (baculoviral IAP repeat containing 3)
- BST2 (bone marrow stromal cell antigen 2)
- BTN3A2 (butyrophilin subfamily 3 member A2)
- CASP7 (caspase 7)
- CCL8 (C-C motif chemokine ligand 8)
- CD55 (CD55 molecule (Cromer blood group))
- CDKN2C (cyclin dependent kinase inhibitor 2C)
- CHI3L1 (chitinase 3 like 1)
- CTSL (cathepsin L)
- CXCL10 (C-X-C motif chemokine ligand 10)
- CYP4B1 (cytochrome P450 family 4 subfamily B member 1)
- DDIT3 (DNA damage inducible transcript 3)
- DDIT4 (DNA damage inducible transcript 4)
- DDX60 (DExD/H-box helicase 60)
- DSP (desmoplakin)
- DUSP5 (dual specificity phosphatase 5)
- ELANE (elastase, neutrophil expressed)
- ELL2 (elongation factor for RNA polymerase II 2)
- ENO2 (enolase 2)
- GCH1 (GTP cyclohydrolase 1)
- GDF15 (growth differentiation factor 15)
- GFPT1 (glutamine--fructose-6-phosphate transaminase 1)
- GRB10 (growth factor receptor bound protein 10)
- GREM1 (gremlin 1, DAN family BMP antagonist)
- GSDMB (gasdermin B)
- H1-2 (H1.2 linker histone, cluster member)
- H2AC25 (H2A clustered histone 25)
- HERC5 (HECT and RLD domain containing E3 ubiquitin protein ligase 5)
- HERC6 (HECT and RLD domain containing E3 ubiquitin protein ligase family member 6)
- HLA-F (major histocompatibility complex, class I, F)
- HLA-G (major histocompatibility complex, class I, G)
- IFI27 (interferon alpha inducible protein 27)
- IFI44 (interferon induced protein 44)
- IFI44L (interferon induced protein 44 like)
- IFI6 (interferon alpha inducible protein 6)
- IFIH1 (interferon induced with helicase C domain 1)
- IFIT1 (interferon induced protein with tetratricopeptide repeats 1)
- IFIT3 (interferon induced protein with tetratricopeptide repeats 3)
- IFITM1 (interferon induced transmembrane protein 1)
- IGHM (immunoglobulin heavy constant mu)
- IRF7 (interferon regulatory factor 7)
- IRF9 (interferon regulatory factor 9)
- ISG15 (ISG15 ubiquitin like modifier)
- ISG20 (interferon stimulated exonuclease gene 20)
- JAG1 (jagged canonical Notch ligand 1)
- KLF6 (KLF transcription factor 6)
- LY6E (lymphocyte antigen 6 family member E)
- LYZ (lysozyme)
- MAP2K5 (mitogen-activated protein kinase kinase 5)
- MMP12 (matrix metallopeptidase 12)
- MT2A (metallothionein 2A)
- MX1 (MX dynamin like GTPase 1)
- MXI1 (MAX interactor 1, dimerization protein)
- NT5E (5'-nucleotidase ecto)
- NTRK2 (neurotrophic receptor tyrosine kinase 2)
- OAS1 (2'-5'-oligoadenylate synthetase 1)
- OAS2 (2'-5'-oligoadenylate synthetase 2)
- PARP12 (poly(ADP-ribose) polymerase family member 12)
- PCK2 (phosphoenolpyruvate carboxykinase 2, mitochondrial)
- PDZK1IP1 (PDZK1 interacting protein 1)
- PHGDH (phosphoglycerate dehydrogenase)
- PLAC8 (placenta associated 8)
- PLSCR1 (phospholipid scramblase 1)
- PSAT1 (phosphoserine aminotransferase 1)
- PSMB8 (proteasome 20S subunit beta 8)
- PSMB9 (proteasome 20S subunit beta 9)
- PTP4A1 (protein tyrosine phosphatase 4A1)
- RIGI (RNA sensor RIG-I)
- RIOK3 (RIO kinase 3)
- RSAD2 (radical S-adenosyl methionine domain containing 2)
- SDC4 (syndecan 4)
- SELENOP (selenoprotein P)
- SLC1A1 (solute carrier family 1 member 1)
- SLC2A3 (solute carrier family 2 member 3)
- SLC3A2 (solute carrier family 3 member 2)
- SLC7A11 (solute carrier family 7 member 11)
- SQSTM1 (sequestosome 1)
- STAT1 (signal transducer and activator of transcription 1)
- TAP1 (transporter 1, ATP binding cassette subfamily B member)
- TAPBP (TAP binding protein)
- TFAP2A (transcription factor AP-2 alpha)
- TFAP2C (transcription factor AP-2 gamma)
- TNFSF10 (TNF superfamily member 10)
- TRIM22 (tripartite motif containing 22)
- USP18 (ubiquitin specific peptidase 18)
- VEGFA (vascular endothelial growth factor A)
- XAF1 (XIAP associated factor 1)

Decreased expression (43):
- NME4 (NME/NM23 nucleoside diphosphate kinase 4)
- FABP4 (fatty acid binding protein 4)
- CD24 (CD24 molecule)
- DHRS2 (dehydrogenase/reductase 2)
- KIF20A (kinesin family member 20A)
- FHL1 (four and a half LIM domains 1)
- AREG (amphiregulin)
- FABP5 (fatty acid binding protein 5)
- TFPI2 (tissue factor pathway inhibitor 2)
- LOXL1 (lysyl oxidase like 1)
- NR2F1 (nuclear receptor subfamily 2 group F member 1)
- SELENOW (selenoprotein W)
- LTF (lactotransferrin)
- PSRC1 (proline and serine rich coiled-coil 1)
- ALDH1A3 (aldehyde dehydrogenase 1 family member A3)
- HEBP2 (heme binding protein 2)
- PLBD1 (phospholipase B domain containing 1)
- IDI1 (isopentenyl-diphosphate delta isomerase 1)
- POLE3 (DNA polymerase epsilon 3, accessory subunit)
- KIT (KIT proto-oncogene, receptor tyrosine kinase)
- GPX3 (glutathione peroxidase 3)
- GRWD1 (glutamate rich WD repeat containing 1)
- GINS2 (GINS complex subunit 2)
- CX3CR1 (C-X3-C motif chemokine receptor 1)
- FCER1A (Fc epsilon receptor Ia)
- HPGD (15-hydroxyprostaglandin dehydrogenase)
- CAV1 (caveolin 1)
- SORBS1 (sorbin and SH3 domain containing 1)
- KCTD12 (potassium channel tetramerization domain containing 12)
- TMPO (thymopoietin)
- GJA1 (gap junction protein alpha 1)
- XIST (X inactive specific transcript)
- RPP38 (ribonuclease P/MRP subunit p38)
- REEP1 (receptor accessory protein 1)
- SPARC (secreted protein acidic and cysteine rich)
- DBI (diazepam binding inhibitor, acyl-CoA binding protein)
- CYB561 (cytochrome b561)
- PCP4 (Purkinje cell protein 4)
- PRPF4 (pre-mRNA splicing tri-snRNP complex factor PRPF4)
- PXMP2 (peroxisomal membrane protein 2)
- SQLE (squalene epoxidase)
- ID1 (inhibitor of DNA binding 1)
- DES (desmin)
